Differentially Expressed Proteins In Cerebellum Of 6 Mon HD Q175 Mice Vs Q20 PXD005526
Mus musculus, Enrichr library HDSigDB Mouse 2021

Set type: gene signatures collected for Huntington's disease research
Resource: https://www.hdinhd.org/

Genes (10):
- Camk4 (calcium/calmodulin-dependent protein kinase IV)
- Grm4 (glutamate receptor, metabotropic 4)
- Tut7 (terminal uridylyl transferase 7)
- Nkrf (NF-kappaB repressing factor)
- Tcerg1 (transcription elongation regulator 1 (CA150))
- Kmt2d (lysine (K)-specific methyltransferase 2D)
- Etnppl (ethanolamine phosphate phospholyase)
- Htt (huntingtin)
- Nab2 (Ngfi-A binding protein 2)
- Cdk19 (cyclin dependent kinase 19)
